Organism: Homo sapiens
Source: Harmonizome dataset CMAP Signatures of Differentially Expressed Genes for Small Molecules
Set type: small molecule perturbation
Association: gene-small molecule associations by differential expression of gene following small molecule perturbation
Measurement: gene expression by microarray

Increased expression (98):
ANK3, ANKRD12, APOC1, AREG, ARFRP1, ARHGAP12, ARHGAP29, ATF3, ATP8B2, ATXN1, BABAM2, BAX, BIK, BRD4, CABIN1, CD55, CDC42EP2, CEMIP2, CHMP7, CISH, COL1A1, CRISPLD2, CTNND2, DDX31, DEAF1,
DIPK1A, DLEU2, DOCK1, DOCK6, DOHH, ECE1, EMC1, ENC1, ENDOD1, ERN2, FBXL15, FBXO34, FEZ1, FOXJ2, GIT2, GUF1, HSD17B6, IGFBP5, IRF6, ITSN1, KDSR, KIAA0485, KLF4, KLF6, LPIN1,
LPP, LRRC1, MED14, MLLT10, MTCL2, NEDD4L, NUAK1, NUBPL, PACS1, PCSK6, PDCL, PDGFA, PER2, PEX12, PEX26, PEX7, PICALM, PIGL, PINK1, PKNOX1, PLXND1, POLI, PPP1R3C, PTEN, PUM1,
RAB11FIP2, RAI14, RNF25, SAMD4A, SCARB2, SEC22A, SLC11A2, SLC16A3, SMA4, SMTN, SNORA21, SYNGR3, TET3, TGIF2, TNFAIP8, TRAF6, TRAPPC10, UBE2L3, URGCP, WASF2, WRN, ZC3H12A, ZNF174

Decreased expression (98):
TUBB4B, WNT16, ALOX12P2, CACNA1H, STRA6, MMP13, ZNF219, SP4, ZNF778, BBS10, DBR1, VASP, MORC3, NXPH3, PDZD8, GEM, SNHG3, IRF2BP1, ADGRE5, GRTP1, XAF1, CABYR, TNS2, GNA15, SLC50A1,
AKR1C3, DAPP1, TUBB3, FKSG49, OPHN1, ZNF180, ZNF586, TUBA3C, DNAL4, TUBA3D, PAX1, PLEKHA6, FLCN, ZNF428, BRAF, VPS9D1, CHRNA9, TBCCD1, C6orf47, PALS2, LINC00339, ZNF571, CNPY3, MEP1B, H2AC13,
AEBP1, L2HGDH, MSI1, RCOR3, RIN1, RBM41, RORC, ZNF254, HSPB6, ALS2CL, TUBA4A, GNB1L, CHST7, CRY2, MATK, RHPN1-AS1, HS1BP3, B3GALT4, SGTA, ACKR5, CDT1, A1CF, KCNMB4, PIGN, DDX4,
FOSL1, KYAT1, TCTN2, IL12RB1, PBLD, UBIAD1, IFI6, LSM14B, CYP17A1, UBQLN4, RPRM, PODNL1, GNG4, JAM2, TUBB, PCDHB3, ARMC6, ERC2-IT1, CBX8, PRMT7, KLHL25, NUP42, RAB40C

Gene list: vinblastine-7551
